Gene set: BRD-K25675728
Species: Homo sapiens
Database: Harmonizome dataset LINCS L1000 CMAP Chemical Perturbation Consensus Signatures
Set type: small molecule perturbation
Association: gene-small molecule associations by differential expression of gene following small molecule perturbation
Measurement: gene expression by L1000 assay

Increased expression (247):
TBXA2R, LAMA3, MAPK13, SHB, TIMM17B, DENND2D, MATN3, RHOD, PLA2G12A, TRH, ST18, DYNC1I1, PTGIR, TPM2, CYB561, TUBB1, PJA1, ESM1, SLC2A1, CCL2, RFWD3, COX7A1, KCNA5, PLBD1, SOX15,
CLIC3, TUBG2, BDKRB1, KRT3, SEC61A2, WHRN, SCRN3, CRIM1, BMP8A, STAP2, ADCY3, ENG, COPZ2, ARHGAP24, TRIM16, ECM1, AKAP8L, LRP2, STK32B, CCL5, CKAP4, ACAN, ZNF112, CDR1, CLCC1,
NKX2-2, SLC49A3, PRF1, PLEKHA2, SLC35A2, WFS1, UPK1A, SLC14A1, CRIP2, RASAL2, LY6G6D, RHOBTB1, CTRB2, COLGALT1, SPAG4, ZNF197, BBS10, PPP1CA, MPRIP, TNFAIP2, KCNK3, CSE1L, PLS1, PENK, MOBP,
IL1A, NFIX, EFNB1, GZMH, SLC13A1, CDH22, WNT11, DUSP7, SLC22A11, ZNF132, OR2B2, KCND3, FBLN1, CASS4, EPCAM, COL8A2, VSTM4, NACAD, PIMREG, MPP3, COL21A1, CHAD, HLX, NTF3, MOG,
VASH1, MANSC1, UPK3B, TBX21, PCDH12, PLAGL1, SMPD1, PLOD2, TMEM63A, UNC5B, PIH1D1, S1PR5, ELOVL1, GREM2, RGS7, GSTP1, DIO2, DRD2, TGFBI, VPREB1, GFOD1, SMAD6, TRIT1, CFTR, NEU2,
SLC16A3, SLC26A4, TCTN1, BIN1, TEAD4, GRK6, ST14, MTERF3, KRT37, TGM1, PGLYRP1, GP5, EHBP1L1, PPY, DIRAS3, CELA3B, VWA1, OLR1, ARL15, IBSP, PRKAA2, SCMH1, FGFR3, WFDC1, MAP2K3,
DSE, SLC22A17, GNRHR, ELN, CD160, TRIM58, THY1, LSAMP, MBD5, U2AF2, TINAGL1, ASPSCR1, PSEN2, RHBG, APOL2, PTP4A3, ANXA10, CPNE1, CD34, MLH3, COL5A1, TPH1, LMAN2L, CNP, SPATA6L,
MAGIX, LHX5, PTH1R, KL, HILPDA, PLCXD1, GPRC5D, NACA4P, PF4V1, PTK7, DPEP1, ARHGAP22, PEX10, TUBA3D, TMEM204, COXFA4L2, TRAF5, TMEM35A, CTIF, TCFL5, BGN, PHLDA3, CLPS, VAMP3, PMEPA1,
ARHGEF4, FCGR1A, P4HA1, COQ8A, ANO10, G6PC3, SLCO3A1, TH, DDO, ST3GAL1, OLFML1, MEAK7, THBS1, TBX4, PRRG1, SYN3, TSEN2, DCLK2, GP9, AAR2, CPA1, MME, CDCA4, ISL1, UPK2,
FGR, MYCT1, TTTY15, GPX7, LRRC15, PPP2R2B, DMTN, PLXND1, COL4A1, IRF1, SYNDIG1, LOC100130331, PRKD1, GNAI1, FRAS1, COL11A1, OAZ1, MFAP2, ZNF484, HLA-DMA, ENTPD3, AP2S1

Decreased expression (219):
PLD1, EPS15, CD55, APOE, APBB3, SKP1, CR2, PROS1, SMPDL3A, ANKHD1, KDM3B, GABPB1, APOC1, RAB3GAP2, ABTB2, RPGR, HMGXB3, CREM, CD40LG, P2RX5, UIMC1, ATP2B2, CMAHP, ROPN1B, MTUS1,
GULP1, EAF2, RNF14, LYVE1, TMCO6, SLC41A3, TTC33, ABCA1, SOS1, FBRS, RAP2C, FAM13B, PIK3R3, CASP5, CD48, GLI3, CENPM, CLEC2B, DDX11, RFC3, UBL3, FUT8, SP140, ZNF277, PRR14,
PARP2, DMTF1, MRPS31, MTMR6, AKR1B10, AP5M1, RWDD3, SUPT20H, BUB1, RAB22A, UGT2B15, TST, ZNF274, SPHK2, ZNF12, PMAIP1, BEST2, RSRC1, DARS2, SHCBP1, OSBPL9, C9orf78, ADAMDEC1, SEC31B, BDH1,
CCNA1, PMPCA, SLC25A38, PIK3C2G, MICU2, DELE1, CTAGE9, SPART, MTRF1, GCNT1, USP13, BTG1, MLLT10, MS4A1, BCL2L14, GATAD1, ENTREP1, C21orf91, ARHGEF5, BMAL1, SLC27A6, DYNC1LI2, ELF1, RNF115, AKAP11,
AKAP1, DCTN4, STXBP6, MED1, BPTF, MLPH, ADI1, CLEC2D, GRAMD4, SOS2, EXOSC8, PTPN22, LRIF1, CD70, TSPAN6, ING3, PDE4B, PIK3CA, PLA1A, KAT8, LPXN, SREK1, NDRG2, METTL17, HYAL1,
KIF14, GATM, MYO7A, GPR15, HMMR, FANCI, ZBTB35, CLCN6, CD163, ARHGDIB, TSC22D3, CTSG, COMMD3, MYO5A, LONP2, PCDHB11, MEX3C, ZBTB25, WRN, TMEM242, PTPRC, ZBTB1, CNTRL, DMD, BTNL3,
LTA, NETO2, CASP9, METTL25B, DSG2, PTEN, BBC3, PPP2R2D, ARHGAP19, CLK4, CXCL13, ZBTB16, CREB1, RAD51AP1, TNRC6B, MFN1, ANKRD12, PLA2G2D, GMCL1, PRMT2, TRAPPC6A, ALDH1A1, SDHAF3, CD69, MED4,
NDE1, VPS13A, PANK3, UGT2B17, PRPF18, TMEM94, C2, RPRM, CITED1, CDKN2C, BORA, GPR37, RC3H2, NAT2, PDXDC1, GDF11, XRCC4, WDR55, CD58, CHRNA9, FAS, HRH3, SDC3, MAP4K1, OCA2,
SLC25A46, SAMSN1, DCHS1, ZWILCH, PDHX, DCLK1, ICOS, MAGEH1, SMCP, IFT88, EFCAB11, ASF1A, ANKRA2, OPRPN, BMERB1, CAND1, POT1, DCT, CCR6
